Organism: Rattus norvegicus
Source: Enrichr library DrugMatrix
Set type: genes differentially expressed in rat or human cells and tissues after a compound
Resource: https://ntp.niehs.nih.gov/drugmatrix/

Up-regulated or higher (296):
Slc25a30, Zfp36l1, Tmem41a, Hspa8, Med1, Plcg1, Baat, Acads, Bnip1, Dusp5, Nlgn2, Hcfc1r1, Rbm10, Fbxw5, Hrc, Mavs, Cyp2e1, Spink8, Dcxr, Pkp2, Mrps16, Ttc1, Itga7, Fbh1, Tob2,
Ubqln4, Adora3, Psmd11, Rpl32, Eif4a1, Naxe, Bag3, Got2, Trim35, Mrpl32, Slc2a4, Sparc, Doc2g, Mrps9, Mfn1, Lias, Bckdk, Mfn2, Kcna2, Sars1, Ackr3, Atf3, Pcsk7, Cox8b, Serpina3n,
Serf2, Urgcp, Ldhb, Tgm2, Ndufb8, Pcca, Dnajc15, Atp2b1, Htra3, Man1c1, Rgs2, Sertad1, Fhl2, Cyb5b, Psmb3, Phlda3, Uqcc2, Suclg1, PMF31, Depp1, Pacsin2, Sert1, Klf6, Mylk3, Tsc22d1,
Ldhal1, Bola3, Atp13a2, Slc16a1, Ndufaf8, Ezr, Tmem80, Adprhl1, Man2c1, Puf60, Hrg, Kmt2b, Pmpca, Glod5, Abra, Use1, Bag6, Chst10, Cebpd, Mbd3, Adamts1, Rxrg, Apoa2, Pdk1, St3gal6,
Ndufa3, Mgat3, Acta1, Dlc1, Cstb, Retsat, Hspb8, Sugp2, Jun, Atp5f1d, Rrad, Vps51, Acat1, Snn, Hdac5, Neurod2, Popdc1, Kars1, Apoc1, Rpl12, Hipk2, Psmd4, Psmb7, Tubb4b, Araf,
Grpel1, Lrp1, Hprt1, Furin, Anp32a, Sae1, Eif2s1, LOC100125365, Ndufa10l1, Ctsd, Zfp36, Lamtor2, Ndufb10, Cpt2, Cox10, Capg, Lgals3, Gfm1, Mlycd, Adra1b, Mrps7, Trappc2l, Ndufs7, Acaa2, Nsf,
Slc25a4, Bckdhb, Idh3g, Xirp1, Plekhf1, Dus1l, Wbp2, Tpt1, Ppa1, Atg16l1, Gnb1, Tmem14c, Fmc1, Rangrf, Ptp4a3, Trap1, Junb, Abcf1, Rnpep, Tnfsf12, Tcea3, Smtn, Hspb6, Psmd3, Cox6a2,
Hadhb, Tagln2, Txnip, Folr1, Phldb1, Ywhah, Oxr1, Sult1e1, Popdc2, Phex, Sgcb, Rhoa, Tst, Pnpla2, Arhgap21, Coq7, Phlda1, Clpx, Nptxr, Tsc2, Mcrip2, Tmem126a, Tnni3, Hhatl, Lamtor1,
Tmem223, Akr1a1, Obscn, Hspa5, Per1, Rhoc, Banf1, Csnk1d, Plat, Tacr1, Nexn, Cavin3, Snw1, Myl3, Nudt4, Aoc3, G0s2, Trim63, Dclk1, Ucp2, S100a9, Samm50, Acadl, Fh, Enc1,
Serpina3c, Capn15, Sik1, Klf4, Sar1b, Pabir1, Tppp3, Psmc2, Git2, Guk1, Gda, Egr1, Btg2, Scamp4, Pecr, Acox1, Acsl1, Atp5mc1, Cdkn1a, Mmp2, Smad5, C7h8orf82, Hmga2, Ngdn, Timp2,
Hadh, Bola1, Trak2, Ipo13, Clic5, Rexo2, Gmpr, Gc, Pgam1, Alb, Aqp7, Habp4, Acadvl, Slc25a25, Hp, Itgb1bp2, Psme4, Zfp219, Pccb, Cox5a, Col2a1, Decr1, Plpp3, Igfbp3, Odc1,
Septin4, Immt, Apoe, Bsg, Slc38a2, Churc1, Ccnd2, Prg2, Akt2, Ntmt1, Myh9, Rps17, Rd3l, Msrb1, Inhbe, Fos, Crat, Arl4a, Slc4a3, Ier2, Tbca

Down-regulated or lower (304):
Ddx39a, Tmem134, Ldaf1, Casq2, Tmem256, Tfam, Tns1, Ppp1r9b, Tprg1l, Rheb, Plaa, Tmed2, Mlip, Ddx6, Ndufb5, RGD1561181, Pde4dip, Nfib, Akt1, Ppif, Gdi2, Lgals3bp, Sdhd, Bri3, Pln,
Tram1, Pdlim1, Pgap6, Dnpep, Selenop, Eef1b2, Timm17a, Rock2, Rpl29, Mrfap1, Tspan3, Timm23, Babam2, LOC690109, Anapc5, Cfl1, Fgf9, Prph, Mrps5, Dennd5a, Prp2, Tpm1, Phospho1, Dst, Cr1l,
Pacc1, Ppp1r18, Dynll1, Mtss1, Ube2l3, Pyroxd2, LOC100910973, Ndufb7, Cdc42, Dcn, Snx3, Slc25a3, Pdia3, Sub1, Hspe1, Arf4, Nrep, Agl, Vdac2, Penk, Canx, Nudt3, Atp5mc3, Myadm, Wls,
LOC366772, Sorbs1, Atad1, Selenow, Mdh2, Pts, Rnf10, Dsp, Mtpn, Rsad2, Ltbp4, Rpp14, Ppp1r3c, Vdac3, Rps20, Aldh6a1, Tceal8, Nap1l4, Ctbp1, Uba2, Rps15, Ankrd10, Prdx2, Cdkn2c, Bpgm,
Schip1, Lmcd1, Snrpel1, Fhl1, Cltc, Rhot1, Hand1, Rack1, Gtf2h5, Inpp5a, Cavin1, Psma6, Ptpn11, Ccnt2, Rbm39, Mrps30, Dusp11, Csrp3, Apoo, Swi5, Sod2, Cib1, Rec114, Arl8b, Pcmtd2,
Hmgb1, Vim, Pdp1, Hsbp1, Asic3, Uqcrh, Gask1b, Col4a5, Cisd1, C1qc, Alox15, Fyttd1, Acadm, Atp5f1c, Anp32e, Postn, Ran, Grn, Ndufs6, Txn1, Tcf4, Rnf7, Tln2, Rapgef5, Baiap2,
Nnt, Gpc1, Dmrt2, Alas2, Rps8, Qki, Taf4, Dhrs1, Arid2, Sesn1, Cycs, Rbm18, Mgp, Clk4, Pole4, Rraga, Phb2, Mxd4, Taldo1, Gpcpd1, Egln1, Rpl10a, Rcan2, Hnrnpm, Rps19,
Abi1, Ap1s2, Igfbp5, Uqcrc2, Ppp2r1b, C17h6orf62-ps1, Ckm, Ddit4l, Cav1, Akap4, Prc1, Casq1, Sdcbp, Ndufs2, Inpp5f, Cd36, Rmnd5a, Lmod2, Ccdc59, Mkrn1, Prkab1, Rab11b, Ibsp, Gadd45a, Mtus1,
Cd48, Dlat, Rbis, Nme2, Pcolce, Shmt2, Bhlhe41, Krcc1, Thada, Pnp, Tarbp2, Dusp7, Shisa5, Ybx3, Tsen34, Ivd, Cdk1, Jam2, Tpd52l1, Pklr, Fth1, Micos10, Tm9sf2, Mpc1, RT1-Da,
Eef1g, Sh3bgr, Zfand6, Sdhb, C1qbp, Mybpc3, Bzw2, Pon2, LOC685548, Cxxc5, Tmcc2, Top1, Ddx27, Ankrd13c, Atp5f1a, Hmgn3, Cd1d1, Ppp2ca, Tyrobp, Etfb, Dstn, Idh3a, Hspb7, Ndrg4, Jade1,
Arl6ip5, Bach1, Cs, Psme1, Lyz2, Sf3b2, Tmem65, Rps6, Wipf3, Rnasek, Tubb5, Tspan12, Klc1, Clta, Nipsnap1, Ccl5, Rps11, G3bp2, Ndufb11, Sptbn1, Ldha, Vegfa, Irf7, Col6a3, Wsb2,
Tmed10, Rpl39, Abtb2, Ccng1, Hdip1, Zup1, Ccl6, Sox18, Isg20l1, Btbd1, Ldb3, Col4a1, Sypl1, Tnni3k, Fech, Fam76a, Csde1, Cd74, Fam111a, Rpl23, Ttc13, Psmb9, Pcbp1, Tjp1, Chpt1,
Mrpl17, Glul, Ivns1abp, Col6a1

Set: Idarubicin-0.625 mg/kg in Saline-Rat-Heart-5d
